Gene set: paclitaxel homo sapiens gpl1998 gse4298 chdir
Species: Homo sapiens
Database: Enrichr library Drug Perturbations from GEO 2014
Study: GSE4298
Set type: genes differentially expressed after treatment with a drug or compound
Resource: http://www.ncbi.nlm.nih.gov/geo/

Up-regulated or higher (32):
LP_2134, MYBPC2, ANXA1, RTN4, ECHDC3, CNGA1, PPM1L, RBBP5, CG9235, PPP1R15A, OS02G0644700, SIAE, CLPS, ANXA5, COL16A1, GPR12, LOC348262, GALU, TFB1M, PSG11, FOXF2, 2210408F21RIK, RPL30, CYP2B19, RGD1311634_PREDICTED,
BCL10, ZBED4, NCEH1, LMO7, TGFBR3, DNAJA1, ARCN1

Down-regulated or lower (69):
- 1700023D19RIK
- 1700061I17RIK
- 1700104B16RIK
- 2900037B21RIK
- 4933404M19RIK
- 6720454L07RIK
- ADH1B (alcohol dehydrogenase 1B (class I), beta polypeptide)
- AGXT (alanine--glyoxylate aminotransferase)
- AKR1A1 (aldo-keto reductase family 1 member A1)
- AKT3 (AKT serine/threonine kinase 3)
- CAMKK2 (calcium/calmodulin dependent protein kinase kinase 2)
- CAND2 (cullin associated and neddylation dissociated 2 (putative))
- CD247 (CD247 molecule)
- CHIC2 (cysteine rich hydrophobic domain 2)
- CMKLR1 (chemerin chemokine-like receptor 1)
- COG1 (component of oligomeric golgi complex 1)
- CPOX (coproporphyrinogen oxidase)
- DDHD1 (DDHD domain containing 1)
- DDX41 (DEAD-box helicase 41)
- DTX3 (deltex E3 ubiquitin ligase 3)
- DUOXA1 (dual oxidase maturation factor 1)
- ESYT2 (extended synaptotagmin 2)
- FITM1 (fat storage inducing transmembrane protein 1)
- GM7056
- GSTM3 (glutathione S-transferase mu 3)
- H4C9 (H4 clustered histone 9)
- IFFO1 (intermediate filament family orphan 1)
- IGH-VJ558
- IQGAP2 (IQ motif containing GTPase activating protein 2)
- KYAT3 (kynurenine aminotransferase 3)
- LIMS1 (LIM zinc finger domain containing 1)
- LRRC49 (leucine rich repeat containing 49)
- MAPRE2 (microtubule associated protein RP/EB family member 2)
- MIOC
- NAMPT (nicotinamide phosphoribosyltransferase)
- NAXD (NAD(P)HX dehydratase)
- NHP2 (NHP2 ribonucleoprotein)
- OLFR631
- OLFR74
- PAR1
- POLG (DNA polymerase gamma, catalytic subunit)
- QKI (QKI, KH domain containing RNA binding)
- RASSF4 (Ras association domain family member 4)
- RGS2 (regulator of G protein signaling 2)
- RNASET2B
- RPH3AL (rabphilin 3A like (without C2 domains))
- S100A9 (S100 calcium binding protein A9)
- SAP30BP (SAP30 binding protein)
- SDC2 (syndecan 2)
- SF1 (splicing factor 1)
- SIN3B (SIN3 transcription regulator family member B)
- SLC25A16 (solute carrier family 25 member 16)
- SLR1116
- SMARCC2 (SWI/SNF related BAF chromatin remodeling complex subunit C2)
- SMC3 (structural maintenance of chromosomes 3)
- SNAPIN (SNAP associated protein)
- SON (SON DNA and RNA binding protein)
- STK11 (serine/threonine kinase 11)
- STY2689
- TFPT (TCF3 fusion partner)
- TIE1 (tyrosine kinase with immunoglobulin like and EGF like domains 1)
- TMCC1 (transmembrane and coiled-coil domain family 1)
- TNNT1 (troponin T1, slow skeletal type)
- TSACC (TSSK6 activating cochaperone)
- TXN (thioredoxin)
- UBXN8 (UBX domain protein 8)
- USP5 (ubiquitin specific peptidase 5)
- VEGFD (vascular endothelial growth factor D)
- WT1 (WT1 transcription factor)
